# Identification Cebpd Regulated Mcf7 GSE69604 1

Organism: Homo sapiens
Source: Enrichr library RNAseq Automatic GEO Signatures Human
Set type: genes differentially expressed between conditions of a GEO RNA-seq study

Up-regulated or higher (250):
ABAT, ABHD2, ACTA2, ADGRG6, AHNAK2, AL513122.2, ALCAM, ALDH1A3, ALDH3A1, AMMECR1, ANKRD28, ANXA1, ANXA2, ANXA3, AP2A1, AP3D1, APP, AQP3, ARHGDIB, ARPC3, ARPC5, ARSD, ASCL1, ATXN1, BCAS1,
BMP7, BTG2, C14orf132, CALCOCO1, CAPN13, CAPN2, CAPN8, CAPNS1, CBFA2T3, CBLB, CCND1, CD109, CDC50B, CDKN1A, CDKN2B, CEACAM5, CEACAM6, CEBPD, CEMIP, CHCHD3, CKB, CLIC6, CLSTN2, CLTC, CLU,
COL3A1, CSRP1, CUX1, CYB561D1, CYP1B1, DBNDD1, DENND2C, DHCR24, DNAJC22, DPP9, DUSP4, ECH1, EGR1, EGR3, EIF4B, EIF4EBP2, ELAPOR1, ELL2, ENPP1, ENTPD8, ESYT1, FAF2, FAM50A, FAXDC2, FBXL16,
FEZ2, FIBCD1, FOSL1, GCNT1, GDF15, GLDN, GLRA3, GPBP1L1, GPC6, GPR87, GPRC5A, GSN, H2BC21, HS3ST5, HSPB1, IER5, IGSF1, INHBA, INHBB, INKA2, ITGB4, ITIH2, JAG1, JUND, KIAA1217,
KIF1C, KLC2, LAMC2, LAMTOR3, LCP1, LFNG, LGALS1, LHFPL6, LIMA1, LIPH, LMCD1, LMO7, LXN, MACC1, MAFK, MALL, MAP4K4, MAP7, MBNL1, MEX3A, MGLL, MISP, MRPL14, MT2A, MTHFR,
MTMR2, MUC5B, MVP, MYO10, MYO1C, MYPN, NEURL1B, NFIX, NHERF2, NIPA1, NIPAL2, NPM3, NR4A3, NTN4, NUAK1, OPTN, OSGIN1, PAGR1, PAPSS2, PARM1, PCGF3, PDGFA, PEG10, PFKFB3, PGM2L1,
PHLDA2, PLEKHA6, PLEKHS1, PLPP2, PMP22, PPL, PPP1R13L, PPP6R1, PRR15, PRSS22, PSCA, PTGES3, PTGR1, PTK6, PURA, RAB27B, RABEP1, RASD1, RDX, RHOC, RND1, RND3, RNF223, RPS27L, RRAS,
RRBP1, RRM2B, RTL8C, RUNX1, S100A10, S100A6, S100P, SACK1A, SAPCD2, SAT1, SCD5, SDC4, SEC61B, SEPTIN9, SERPINA3, SERPINB5, SGMS1, SLC12A2, SLC12A4, SLC1A1, SLC9A7, SOX4, SPATA18, SPTSSB, SRXN1,
ST6GALNAC2, STAT3, STK40, STOM, SULT2B1, SYNPO, TACSTD2, TAF11, TBL1X, TEP1, TFF1, TGFBI, TGM2, THBD, THSD4, TLE1, TM7SF3, TMC4, TMEM167B, TMSB10, TNPO3, TP53INP1, TP53INP2, TUBA1A, TUBB3,
TUBB6, UNC13B, UNC13D, VAMP8, WBP1L, WIPI1, XBP1, XG, YPEL5, ZBTB7A, ZC3H13, ZFP90, ZMAT3, ZNF252P, ZNF253, ZNF268, ZNF28, ZNF468, ZNF488, ZNF525, ZNF664, ZNF721, ZNF761, ZNF845, ZNF880

Down-regulated or lower (250):
THAP12, ITPK1, IGFBP5, TIMP2, KIF5C, HSFX2, BCL2L11, SKP2, CASTOR1, SLC24A3, CLDND1, TNFAIP2, SLC11A2, ST3GAL1, TENM4, RP11-673C5.1, AGPAT5, SLC35B4, TERT, PLEKHG1, FKBP10, SCARA3, HMGB1, CHST11, FZD6,
LYN, B4GALT5, P3H4, SELENON, RHBG, CDCA7, CNIH2, SLC25A22, SCN1B, TMEM64, SEMA4C, PRTG, DHX33, NXPE3, TMEM231, TFAM, TUB, CCN5, FAM234B, HIPK2, TMEM94, ADCY6, MYBL2, AC013461.1, GALNT6,
SERPINH1, AFAP1L2, BLM, GALNT16, LAMB2, SLC16A1, PCOLCE2, ARHGEF2, CCP110, TTC7B, TMEM164, GLB1L2, PTK7, SOBP, UGDH, DUXAP9, PACSIN3, JARID2, RAB15, SYNGAP1, TSPAN4, OAT, KSR1, FBXO27, ATP13A3,
SPIN1, LDLRAD3, ARHGEF25, UNC5A, TRERF1, DPY19L1, TMEM170A, QSER1, TNNT1, QPRT, INSYN1, EML3, MAFB, FAM216A, NME4, SEMA3F, PDIA4, TXNDC15, CDC7, CRABP2, PTPRJ, NUP210, KRT13, GRIK3, CDC26,
SCPEP1, FERMT2, SCNN1A, KLHL13, MATN2, BRSK1, CORO1A, HS2ST1, RASAL1, GATA2, TMT1B, IL27RA, COL5A1, RPIA, ADAM19, SLC44A1, HIF1A, DYRK2, PASK, WASF1, SULT1A1, MICALL1, FECH, CTC-435M10.3, SDR9C7,
JPH3, SLC16A14, CASKIN1, NECAB2, OLFML3, POLQ, MEST, NHERF1, FABP5, CDH26, TOB1, CYP24A1, TXNIP, SLC22A17, LRRC61, SLC16A2, RYBP, PRKD3, GPR173, UPK2, AK4, RASL10B, SMPDL3B, NASP, CDC42EP2,
BASP1, SGK1, ABCB10, TONSL, A2ML1, RESF1, ASIC1, TMTC1, SLCO3A1, LOXL3, SEC61A2, CACNG4, ARHGAP4, SALL2, CHRNA5, PALM, UGT1A7, PRXL2A, SDK2, CPLANE1, RAB39B, FARP2, ROM1, LBR, FBXO10,
RRP1B, MAP7D2, RCN1, NAP1L1, ADPGK, P2RX2, NDST1, NECTIN1, B3GALNT1, EFNB3, ZNF462, SLC23A2, TGM1, ADAM23, GPD2, ZNF362, B4GAT1, LRP8, CCDC69, MARCKSL1, ADAM11, AC243687.1, TGFB3, PM20D2, STK26,
BEX3, FLVCR1, CERS4, N4BP2, CGREF1, RITA1, MED13L, KRT81, RNF150, ELOVL6, PKP1, SUSD2, OBSL1, DAB2IP, CLSTN3, DDIT4, SYNDIG1, CXCL12, ARHGAP36, PFAS, AMER1, CERS1, FOXRED2, DHRS2, CPOX,
SUSD4, SNAI2, HACD2, RHOBTB3, SFXN5, FSD1, PRR3, CA2, ACKR3, KCNN4, KCTD17, ACTL8, EML1, ASS1, EPHB2, MAP3K1, DCPH1, SH3PXD2B, DLX1, S100A14, ALDOC, SLC4A8, GPAT3, MATK, SUSD3

Study: GSE69604
